Differentially Expressed Genes In Corrected iPSCs Vs HD iPSCs GSE93767
Mus musculus, Enrichr library HDSigDB Mouse 2021

Study: GSE93767
Set type: gene signatures collected for Huntington's disease research
Resource: https://www.hdinhd.org/

Genes (419):
Nectin3 H2aj Afg2a Nfatc1 Dact3 Unc5a Ndnf Baiap2 Zscan5b Sh3rf3 Atp8b3 Pold4 Rbbp6 Slc7a5 Slc12a5 Il10rb Cimap1d Snord35b Cnn1 Cyp2e1 Ctsg Ctsh Arhgef17 Dennd4a Draxin
Pdss1 Tmem8b Upk1a Tm6sf2 Tmem170b Sorbs2 Mmp11 Dip2a Uckl1 Golga2 Abat Prkar1a Asic4 Tnik Vps37b Erbb2 Ppp1r3f Frat1 Ly6e Lefty1 Ecm1 Cul7 Rbm4b Arl4a Adamts7
Bgn Tex14 Nptx1 Mvd Tfdp2 Gdf15 Abcc8 Aldh5a1 Rab37 Mgat4a Snhg7 Srsf10 Trmt61a Ccdc146 Zdhhc1 Map3k20 Ccdc191 Lins1 Rrm2 Tepsin Wdr1 Rdh16 Eya4 Hhla1 Rbm14
Spata7 Cycs Ranbp6 Tent5a Ctcfl Dhrs2 Spink2 Cyp11a1 Lrrc3 Frat2 Id1 Lancl2 Ifna14 Mogat1 Srsf1 Ezh2 Prtn3 Rab26 Ppan Pkd1l2 Fam229b Hck Grwd1 Gtf3c4 Clic6
Znhit2 Fbxw8 Glipr1 Ing3 Sil1 Nagpa Arl3 Ugt3a2 Sema4g Ppp1r8 Ttc32 Mst1 Bcan Cbln4 Dnajc12 Antxr1 Mia2 Mir218-2 Slc67a1 Picalm Nin Aplp1 Tagln Mapk4 Obsl1
Tbc1d8 Amn1 Pth2 Trappc6a Aoc2 Emc1 Klhl29 Tspyl5 Adm Pkib Ppp2r5c Acvrl1 Smim19 Tesk2 Golga1 Bmp4 Cdkn1a Ripply3 Chchd2 Lingo2 Nccrp1 Nod1 Lepr Bcl6 Macrod1
Mtus1 Hdlbp Cyp26a1 Parp8 Lpin1 Nhlh2 Medag Phyh Spag1 Folh1 Tnni3 Bmx Slx1b Cdk18 Grm8 Nudt18 Rsu1 Ptgr1 Iftap Ptbp2 Crebrf Paqr6 Tmcc2 Usp32 Prelid2
Dynlrb1 Rfx2 Unc93a Fam107a Pcdh7 Mgat4c H2ac4 Ncdn Ypel1 Hspa12a Mvp Katnal2 Sytl1 Ccn2 Toe1 Maob Zfr2 Ccn1 Ctrl Fosb Tmem201 Dhtkd1 Ceacam2 Kcnip1 Upk3b
Hesx1 Il17c Odad3 Ptpn3 Cfap36 Loxl4 Crybb2 Cda Phlda1 Efemp1 Mbd3l2 Chn2 Sulf1 Ip6k3 Pafah1b2 Opn3 Pip5kl1 Stmn4 Hmox1 Pitpnc1 Manf Serpine1 Kank4 Prkch Mlkl
Celf5 Tmem68 Insl3 Pcsk5 Zfp36l2 Bid Veph1 Safb2 Lrrcc1 Syngap1 Nfkb2 Utp14a L3hypdh Sntb1 Cacna2d1 Erbb3 Cideb Mfng Krcc1 Syce2 Cercam Cdc42ep5 Mgarp Hs1bp3 Slco2a1
Farp2 Trmu Abcc5 Rdm1 Slc13a3 Cnot7 Rprm Ctbs Them6 Anxa2 Bri3bp Rln1 Ktn1 Guca1b Ptpre Spmip8 Tysnd1 Pamr1 Pkdcc Acsf2 Col24a1 Angptl4 Polr2l Bend6 Atp12a
Zfp2 Cplx4 Btg2 Socs7 Lrrtm4 Nop16 Ppil6 Foxc2 Abcc6 Cysrt1 Radil Shd Inf2 Pprc1 Zdhhc11 Tcirg1 Rhobtb3 Ctsf Igip Prnd Nudt6 Snorc Map1b Cnnm4 Cnga1
Ogfod1 Pigw Slc25a35 Kcnn2 Zbtb2 Fgfr3 Ercc1 Ngef Rccd1 Synpr Creb5 Thbs1 Esrrg Tmem266 Dytn Elk4 Slc9b2 Eml1 Degs1l Lefty2 Mcat Oscar Rac2 Pcdhgb5 Pced1a
As3mt Macroh2a2 Acsl5 Wipf1 Folr1 Scara3 Hrc Was Efna1 Tmem175 Ttll1 Rnase4 Dgka Vdr Drosha Ptgds Sult2b1 Il21r Strn Mat2a Sltm Slc48a1 Ptpn5 Lemd1 Cacnb2
Polr3gl Nmnat3 Ptp4a1 Meiob Garnl3 Rbks Tex11 Cep126 Msh5 Prickle3 Sdhaf4 Hus1b Gng7 Il1rl1 C1ql1 Selenop Socs4 Mrnip Fsd2 Slc30a6 Ank2 Rbm4 Smad6 Patj Ophn1
Ifrd1 Klf9 Clpsl2 Reep6 Adgrg1 Ahnak2 Klk10 Efhd1 Tmtc3 Tdrd5 Asgr1 Slc16a3 Kcnj2 Arhgap40 Pmm1 Tmem42 Smim10l1 Slitrk2 Tcta Ltb Hdac11 Plaat3 Enpp2 Ppp2r2b Abca3
Zcchc12 Adamts1 Ddi2 Sspn Eif2ak1 Slc27a1 Spink1 Hdac7 Fmo4 Kbtbd3 Nudt7 Cep112 Atp1b2 Cntnap1 Atp6v1c1 Tmem185b Arhgap25 Zbtb20 Frem2
